LJP006 MCF10A 3H-XMD-1150-3.33
Homo sapiens, Enrichr library LINCS L1000 Chem Pert

Set type: genes differentially expressed after treatment with a drug or compound
Resource: https://clue.io/

Up-regulated or higher (71):
ADGRL2, AKR1B10, ANOS1, ATF3, BBLN, C14orf132, C1QA, CDKN1A, CDKN2C, CEMIP2, CHI3L1, CPE, DCN, DHCR24, DNAJB1, EDN3, EGR1, EPHA4, FLNA, FOSB, FZD7, GADD45B, GALC, GAS6, GATA6,
GNA11, GPNMB, GSTM3, H1-2, H2BC12, H2BC12L, H2BC5, HSPA1A, HSPA6, ID2, IER5, INSIG1, ITM2A, JUNB, KIF2C, KLF4, MGP, MS4A4A, MSMO1, NOSIP, NR4A1, NR4A2, NRCAM, PAPSS2, PBX1,
PEG3, PMAIP1, PMP22, PRKAR2B, PROM1, RARRES1, RBP1, SDC2, SERPINA3, SKAP2, SURF1, TFRC, TNNT1, TOB1, TRIM24, TSC22D3, TSPAN13, TST, VSIG4, ZFP36, ZNF423

Down-regulated or lower (71):
- ADORA2B (adenosine A2b receptor)
- ADRB2 (adrenoceptor beta 2)
- ANGPT1 (angiopoietin 1)
- AQP3 (aquaporin 3 (Gill blood group))
- BASP1 (brain abundant membrane attached signal protein 1)
- CCDC86 (coiled-coil domain containing 86)
- CD9 (CD9 molecule)
- CLC (Charcot-Leyden crystal galectin)
- CXCL1 (C-X-C motif chemokine ligand 1)
- CXCL3 (C-X-C motif chemokine ligand 3)
- CXCL5 (C-X-C motif chemokine ligand 5)
- CXCL6 (C-X-C motif chemokine ligand 6)
- CXCL8 (C-X-C motif chemokine ligand 8)
- DACH1 (dachshund family transcription factor 1)
- DST (dystonin)
- EAPP (E2F associated phosphoprotein)
- EREG (epiregulin)
- ETS2 (ETS proto-oncogene 2, transcription factor)
- FBN2 (fibrillin 2)
- FOLH1 (folate hydrolase 1)
- FST (follistatin)
- GAS2 (growth arrest specific 2)
- GUCY1A1 (guanylate cyclase 1 soluble subunit alpha 1)
- HCAR3 (hydroxycarboxylic acid receptor 3)
- HEY1 (hes related family bHLH transcription factor with YRPW motif 1)
- HMGA2 (high mobility group AT-hook 2)
- HOXA10 (homeobox A10)
- HOXB2 (homeobox B2)
- HPCAL1 (hippocalcin like 1)
- IGF2BP3 (insulin like growth factor 2 mRNA binding protein 3)
- IKZF1 (IKAROS family zinc finger 1)
- IL1A (interleukin 1 alpha)
- IL1B (interleukin 1 beta)
- JADE2 (jade family PHD finger 2)
- JAG1 (jagged canonical Notch ligand 1)
- KCNJ2 (potassium inwardly rectifying channel subfamily J member 2)
- KLF5 (KLF transcription factor 5)
- LPAR1 (lysophosphatidic acid receptor 1)
- LTF (lactotransferrin)
- MYC (MYC proto-oncogene, bHLH transcription factor)
- N4BP2L1 (NEDD4 binding protein 2 like 1)
- NKX3-1 (NK3 homeobox 1)
- NPTX1 (neuronal pentraxin 1)
- NRN1 (neuritin 1)
- OLFML2A (olfactomedin like 2A)
- PAIP1 (poly(A) binding protein interacting protein 1)
- PHLDA1 (pleckstrin homology like domain family A member 1)
- PLAC8 (placenta associated 8)
- PLEKHA5 (pleckstrin homology domain containing A5)
- PLK2 (polo like kinase 2)
- PPBP (pro-platelet basic protein)
- PTGES (prostaglandin E synthase)
- RAB38 (RAB38, member RAS oncogene family)
- RAB40B (RAB40B, member RAS oncogene family)
- RRS1 (regulator of ribosome synthesis 1)
- S100A8 (S100 calcium binding protein A8)
- S100P (S100 calcium binding protein P)
- SERPINB2 (serpin family B member 2)
- SH3BP4 (SH3 domain binding protein 4)
- SINHCAF (SIN3-HDAC complex associated factor)
- SLC16A3 (solute carrier family 16 member 3)
- SLC38A2 (solute carrier family 38 member 2)
- SNAP25 (synaptosome associated protein 25)
- SPOCK1 (SPARC (osteonectin), cwcv and kazal like domains proteoglycan 1)
- ST6GAL1 (ST6 beta-galactoside alpha-2,6-sialyltransferase 1)
- STEAP1 (STEAP family member 1)
- TFAP2A (transcription factor AP-2 alpha)
- TFF1 (trefoil factor 1)
- TGFBR2 (transforming growth factor beta receptor 2)
- TP63 (tumor protein p63)
- UPK1B (uroplakin 1B)
